Organism: Homo sapiens
Source: Enrichr library Disease Perturbations from GEO
Set type: genes differentially expressed in disease samples or models against controls
Resource: http://www.ncbi.nlm.nih.gov/geo/

Up-regulated or higher (276):
AARS1, ACTN4, ACTR1A, ADAR, AHNAK2, ALDH5A1, AMPD2, ANXA6, APBB1, APC2, AQP1, ARHGEF4, ARL6IP1, ARPC2, ATP5F1D, ATP5PF, ATP6AP1, ATP6V1B2, ATXN2, BEX4, BGN, BLCAP, BMERB1, CAMTA1, CAMTA2,
CAPZB, CD81, CDH18, CEBPD, CECR7, CELSR3, CFL1, CHD4, CHI3L1, CHST1, CLUH, CNTNAP2, COPG2IT1, CORO2B, COX5A, COX5B, COX6A1P2, COX6C, COX7C, COX8A, CTBP1, CTIF, CTNNB1, CYB5R3, CYCS,
DBI, DGCR2, DHCR24, DNAJC11, DTX4, DYNC1I1, DYNLL1, EEF1G, EEF2, EGR3, EIF1, EIF3K, EIF4A2, ELOC, ENO1, ENO2, EPB41L1, ETV5, FADS3, FAM107A, FAM131A, FAU, FBXO9, FKBP1B, FTL,
GABARAP, GABARAPL1, GABRB1, GAK, GGCT, GIPC1, GNB1, GPI, GRIN1, GSTT1, H3P6, HAX1, HBA1, HBB, HIVEP2, HMGN2, HNRNPH3, HOMER1, HSP90AA1, HSPA5, HSPA8, HSPB1, IFITM1, IFITM3, IMPDH2,
INA, INPP5F, ISCU, KARS1, KBTBD11, KCNJ4, KCNQ2, LDHB, LMO4, LOC100507397, LPIN2, MAGED1, MAGED2, MAL, MAPK10, MAPK3, MAPK8IP3, MAPRE2, MAPRE3, MBD3, MBOAT7, MBP, MFGE8, MLEC, MPC2,
MT1A, MT1B, MT1E, MT1H, MT1M, MT1X, MT2A, MT3, NACA, NAGPA, NCDN, NDRG1, NDUFA1, NDUFA5, NDUFA7, NDUFAB1, NDUFB5, NDUFB8, NEFH, NEFL, NEFM, NELFB, NEURL1, NFE2L1, NFKBIA,
NME1-NME2, NME2, NOMO2, NPIPB3, NUAK1, OAZ1, OSBPL1A, PALM, PCDH8, PCP4, PCSK1, PGD, PGK1, PIP4K2B, PITPNM1, PKD1, POGZ, PRDX1, PSMD2, PSPH, PTN, PUF60, R3HDM1, RAB3GAP1, RAB6B,
RACK1, RERE, RHOA, RIMBP2, RIMS3, RNF167, RPL10A, RPL11, RPL17, RPL18, RPL19, RPL21, RPL23, RPL23A, RPL24, RPL27, RPL34, RPL37, RPL37A, RPL4, RPL41, RPL5, RPL7, RPS10, RPS11,
RPS12, RPS15, RPS16, RPS2, RPS20, RPS21, RPS23, RPS24, RPS25, RPS27, RPS27A, RPS28, RPS29, RPS4X, RPS4Y1, RPSA2, RTL8C, RTN2, SASH1, SATB1, SCN1B, SDHA, SEC16A, SEPTIN9, SERPINA3,
SERPINE2, SERPING1, SERPINI1, SFI1, SLC17A7, SLC25A3, SLC25A44, SLC2A3, SLC3A2, SNAPC5, SNCG, SNPH, SNRNP70, SOD1, SPCS2P4, SPTAN1, SRP14, SUGP2, SULT1A1, SUN2, SYT11, TBR1, TCEA2, TLE5, TMEM151B,
TOMM7, TPP1, TRO, TSC22D1, TSPO, TSPYL5, TUBA1A, TUBA1B, TUBA3C, TUBB2B, TUFM, TYRO3, UBB, UBC, UGP2, UQCR11, UQCRQ, VAMP1, WARS1, WDR18, WDR47, WIPF2, WNT6, ZCCHC24, ZFP36L1,
ZNF91

Down-regulated or lower (324):
ACTG1, FBXO7, CANX, UBE2E3, SLC23A2, DMTN, PPP2R1A, APLP1, USP32P1, ARF1, FTH1, BECN1, PFN1, CPNE6, CCK, CRYM, CX3CR1, RGS4, KIAA0232, PFKM, SLC30A3, PTPA, RBM3, APLP2, SH3BP5,
R3HDM2, VAMP2, PEA15, PPIA, FSCN1, HSPA2, NSF, SRI, TUBB4B, PPFIA3, SH3GL3, MAG, HADHA, GRINA, ANKRD46, GPRC5B, CLIP3, ACTA2, OAZ2, SCG5, CLU, NARS1, FKBP1A, EIF6, SYN1,
TUBB4A, AASDHPPT, GAP43, PGAM1, DHX30, TSPYL2, PPP2R5D, STOM, SF3A2, PLCB2, PHYHIP, PLP1, CALM2, GRIA2, TUBB, SGSM2, RPL3, CAPNS1, TMEM123, KLHL9, CACNG3, AGT, CHGA, TMSB4X, YWHAQ,
SNCB, ATP5ME, MLLT11, AP3B2, CD74, NNAT, RAP1GAP2, HYOU1, APOD, MAP2K1, ACTB, NCKAP1, COX7A2, NACAD, EZR, GPR12, TAPBP, CORT, PHLPP1, CLDND1, FAIM2, RPL29, WDR1, HLA-DPA1, PUM2,
ENC1, CSRP1, GOT2, USP33, ALDOC, TUBA4A, FOXG1, MT1G, FEZ1, ARF3, HPCA, VOPP1, PADI2, HMGA1, OMG, CNTN2, GABRG2, REEP5, TF, TMBIM6, HLA-DRA, CALCOCO1, TECR, PCSK6, CALM3,
ATP8A1, PTP4A2, ATP6V0C, HERC2P9, RAB5A, RPL38, ATP6V0A1, EPB41L3, CLEC3B, APP, CIRBP, ATP6V0E2, NREP, NOVA1, DYNC1I2, NAP1L4, DDOST, ATP1B1, COPE, ATP5F1A, PJA2, GNAS, HSPD1, NOTCH3, CTDNEP1,
SLC75A1, NCALD, SLC25A46, COX6B1, SLC9A6, PDE8A, STMN1, KCNF1, CD200, SENP3, GAD1, TRIM2, DNM1, ATP9A, EEF1A2, SUMO2, GPM6B, RAPGEF5, TM7SF2, ABCA2, TERF2IP, TMED2, AP2M1, MYCBP2, PARP1,
CSPG5, MAST3, RNF187, TOMM20, CPE, SELENOP, ATXN10, SPARCL1, GLRB, OTUB1, ATP1A3, BBLN, LYPLA2, PTPRN, SNURF, GPM6A, PKM, HADHB, OS9, DPP6, GPAA1, PSD, LY6G6C, PCDHGA9, GDI1,
ELMO1, UBA1, TAF15, NDRG4, GABBR1, CDIPT, MAPK8IP2, NAPA, BSG, CLSTN3, CLSTN1, YWHAZ, IDI1, CA11, UQCRC1, NPY, TSC2, UCHL1, ID3, MICAL2, OAT, SYNGR1, RPL27A, ARHGDIA, GLUL,
ADGRB2, RTN1, MARCKSL1, BNIP3L, HLA-E, DDHD2, WBP2, NPTN, PLTP, PLD3, TSPYL4, GNAI2, B2M, SOX10, GPR162, TADA3, MYH9, PMP22, GLUD1, TUBB3, KIF21B, GNAI1, PHGDH, USP11, LZTS3,
SCAMP5, TBC1D22A, PRKACB, FASN, SYT5, AMPH, DGKZ, PFDN5, ASAH1, TBC1D9, SST, PSMB3, ID2B, MAF, YWHAB, TSPOAP1, CADM3, EIF3CL, ACTR1B, MAZ, SYP, CPNE1, CEP170B, SECISBP2L, PRRC2A,
GPR37, CAPN3, STX1A, USP22, LGMN, PREPL, STXBP1, SUPT5H, HPCAL1, EIF4G2, ARNT2, NPM1, GSTM1, GABRD, GRM4, ENPP2, CORO1A, ENSA, RNPS1, HGS, ARPP19, RING1, KLK6, NPTX2, NPTXR,
LANCL1, RPL10, CRIP2, KLHDC3, OTUD4, PRKAR1A, SNRPB, GLS, RNASE1, PRDX2, ARF5, SORL1, RPS3, LAMTOR5, NBL1, RPLP1, KIDINS220, CCT2, COL9A2, CKB, PTGDS, WAS, NRXN1, MDH1

Set: Schizophrenia C0036341 human GSE12654 sample 226
Study: GSE12654
